# NR5A1 (DataSet_01_52)

Organism: Homo sapiens
Source: KnockTF
Method: differential expression after knockdown or knockout of a transcription factor or cofactor; direction is not given

Most changed genes, in the source's order (500):
LXN, MYB, ABCA5, KRT23, CNR1, AREG, GRM8, LGALS13, DNAJC15, DKK1, MAP1B, CAMK2D, STAR, SLC30A10, PDZRN4, CACHD1, TGFB2, AKAP12, PTHLH, DKK4, TNFSF4, NPR3, NT5E, VCAM1, MOXD1,
ITGA6, SHC4, TNC, PALM2AKAP2, SLC4A7, ITGA9, ABCA10, ROBO1, HSP90AA6P, GSTA3, PTPRZ1, ID2, REP15, PDE2A, HCN1, IL7, VSNL1, ABCA6, ENPP3, DOK5, SAMD3, ESRRG, PDGFD, MMP3, PTCH1,
CYP11A1, ATP2B3, TSPAN7, IQGAP2, TEX12, LIMCH1, GASK1B, SOAT1, TTC39B, CCDC83, ITGA8, IL1RAPL1, ATP8B4, CALN1, REPS2, SERPINI1, GABBR2, SCARB1, KIF3A, NRP1, NR4A2, PWWP3B, RAB42, PAGE2B, ATP9A,
GRIN3A, JCHAIN, PCSK6, SNORA2B, ABCA9, ATP8B1, ALDH1A1, LRIG3, UST, GAP43, DKK2, HUNK, BLID, PDE3A, MALL, PCDH18, CCN3, RND3, SEMA6D, PEG3, GPR171, ST8SIA5, RNF182, MET, TLE1,
PLCXD2, MERTK, GBP2, ITGA2, SPRY2, SCG2, TSPAN5, ZFAND2A, SIK2, MIR377, PIP4K2A, OR5AK2, SPIC, KCNK2, SFRP4, CLMN, MINDY2, SERINC5, GEM, ANXA1, NAV3, PLCB1, HBEGF, GRM7, AIF1L,
MTSS1, AKNAD1, LRRIQ1, TYW1, SNORD56B, LGALS9, ST8SIA4, TNNI2, MAMLD1, IFT70B, SLC7A11, CCDC141, SATB2, INHBA, TCP11L2, AGTR1, MAGEB16, SPAG1, PDXDC2P, CDK6, STK17B, ELL2, ARHGEF6, HABP4, ADAM28,
SPATS2L, KRTAP5-5, LGALS16, SCHIP1, VAT1L, ZNF443, S100A10, FAM107B, CDON, GPRC6A, ELSPBP1, NTM, OR51M1, F2R, RUNX1T1, TRIB1, SH3GL3, RAB38, C6orf52, NR1H4, POLR3G, MMP20, RFPL1, XAGE5, TFPI2,
SERPINA5, FLT1, GPAT3, TGFBR3, FLJ44635, NID1, AKR1B10, RUNX2, CYP3A4, IFFO2, VAV2, CPPED1, GNG11, SLC46A3, TMEM229B, EPB41L1, RBMS1, CYP4Z1, ANKRD44, CLDN1, GIMAP2, MITF, SNORD4A, MYCT1, EFNA5,
PGR, CFAP97, ATPSCKMT, SNCA, BMF, TAS2R4, LUM, BACH2, ABCD2, GMFG, OSR2, XCL2, CCL28, CHL1, GABRG1, HMGCR, TLCD1, SLC23A2, MPP7, CEMIP2, LRRC49, PDE8B, E2F7, ARHGAP29, EPB41L4B,
MGLL, TCEA3, CASP6, PLD1, SERPINE2, ANKRD31, CYP17A1, BRPF3, NELL2, BCL11A, PRICKLE1, CXADR, DPP10, TNFRSF19, SNORA9, PRSS48, MYLIP, SH3BGRL3, CCDC134, CCDC69, DOCK9, RDH10, S100A4, SACS, PLAAT1,
RNF217, ADGRL3, WWP1, TAPT1, DPP4, MAN1A1, PIGH, TAFA4, FYN, YTHDC1, TIPARP, LONRF2, CCDC88C, HCG4, SLC9A9, PRMT7, ANGPT1, SIRT4, F2RL2, CALB1, CD9, IFTAP, MMP10, RTTN, DHRS9,
BEST1, HOXB9, CACNA1D, ZNF382, C2CD2, VNN3P, SNORD38B, QSOX2, STAMBPL1, CFAP20DC, PCSK1, IL7R, CMIP, ETS1, TBL1X, PLA2G1B, MYH15, TAC1, CDC14B, P4HA1, SEPTIN8, NPPA, ABCD1, CASP4, DACT1,
GOLIM4, ZNF165, IGLON5, KCNH8, SLC16A10, UGP2, TMED1, ZNF521, WFDC3, PRKAA2, ANTXR2, RHOBTB3, GPD1L, DYNLT3, OR2T11, SNORD20, EDNRB, TNFRSF17, SOCS2, LCA5, CD36, GRIK2, ID4, ALKBH1, SPRY4,
RFPL4A, KRT36, TFPI, NFKBIZ, NEK3, MFAP4, STBD1, RGN, PPFIBP1, TRHR, CBLB, GFOD2, SNORD114-2, THSD4, KIF5C, CPA4, RFX3, SPINK5, GZMB, SLC27A2, PDGFC, TNFSF18, ETV1, KIF18A, LOC100133315,
ACSL3, FANK1, SNORD7, GLIPR2, SUSD4, ASS1, PACRG, SLC12A1, PTPN13, ST3GAL5, CHCHD2, RHOBTB1, ELK3, LY86-AS1, FSCN1, TNS3, TMEM100, CCND2, CLRN1, ARAF, LDB2, CCNG2, MAPK14, MTMR4, ANKRD46,
PARD6A, ANKRD1, IER3, MIR101-1, PLS1, CALML6, MXRA7, PIGX, HSP90AA4P, GRIA3, SRD5A3, CYP39A1, RASGEF1B, ZP3, RGS7, SHOC1, PAGE2, ADD3, NBEA, ADGRA3, LPCAT2, CSGALNACT2, DNAJC22, ABHD3, TMEM200A,
MPV17L, MTX3, H3C7, EFL1, RFESD, DDX19B, FOXN3, SNX25, CCIN, CHST11, SGMS1, LGR4, SLC25A37, GABARAPL3, NEO1, ERRFI1, CD163L1, MIR142, ADH1A, JAG1, PMCHL1, THAP2, WHRN, S100A6, LRP2BP,
TANK, LDLR, RPL23P8, GBP3, CAMK4, HAS2, MPZL3, CYP2R1, RHBDD1, PHEX, ESPNP, DGKG, SMAD1, SEMA7A, TIMP3, SDC4, COL8A1, S100A2, CFAP97D1, CDH2, RTKN2, CA7, CCDC112, PDZRN3, CELF2,
SNORA67, CCN6, MYO1B, C12orf75, AVPR1A, PSME2, CACNA2D1, TEX9, MAPK10, ANP32D, PRKAG2, PRDM7, FAM117B, BPESC1, PTN, SLFN5, IL25, SNORA30, ATP1B1, ZNF578, ZDBF2, IRF2, RAB3C, SNORD41, SNORA23,
KRT19, FAM114A1, TSC22D1, PLAGL1, GBP1, NDRG1, CD44, THADA, IZUMO1, BHLHE40, FMO5, MIR154, CD276, DAB2, BMP4, SLC12A6, SERPINF2, PRKD3, NECTIN1, MATN2, MPPED2, AKAP1, COPS6, RILPL1, FAS
